Organism: Homo sapiens
Source: Enrichr library LINCS L1000 Chem Pert
Set type: genes differentially expressed after treatment with a drug or compound
Resource: https://clue.io/

Up-regulated or higher (24):
AOX1 ATP6V0A1 CALHM2 CDKN2D CTAGE11P CYP1A2 DNAJB2 ENDOU FUBP1 HTR5A IL17RC ITGA4 KRT31 NOX4 NPAS2 PATJ PKP3 RNF167 SPACA9 TADA3 TAF6 TBX2 TXNRD1 WWC2

Down-regulated or lower (34):
- ZNF443 (zinc finger protein 443)
- CEP97 (centrosomal protein 97)
- CDK17 (cyclin dependent kinase 17)
- ASMT (acetylserotonin O-methyltransferase)
- STAT5B (signal transducer and activator of transcription 5B)
- EXT1 (exostosin glycosyltransferase 1)
- HERC6 (HECT and RLD domain containing E3 ubiquitin protein ligase family member 6)
- AMPH (amphiphysin)
- CLDN7 (claudin 7)
- ZSCAN2 (zinc finger and SCAN domain containing 2)
- ZSCAN5A (zinc finger and SCAN domain containing 5A)
- ZSCAN18 (zinc finger and SCAN domain containing 18)
- IFNA2 (interferon alpha 2)
- CHRD (chordin)
- PLXND1 (plexin D1)
- ZWILCH (zwilch kinetochore protein)
- ANKRA2 (ankyrin repeat family A member 2)
- GZMK (granzyme K)
- ATRX (ATRX chromatin remodeler)
- HSPA1A (heat shock protein family A (Hsp70) member 1A)
- DDOST (dolichyl-diphosphooligosaccharide--protein glycosyltransferase non-catalytic subunit)
- DUSP4 (dual specificity phosphatase 4)
- CMPK1 (cytidine/uridine monophosphate kinase 1)
- IGFBP1 (insulin like growth factor binding protein 1)
- CCNC (cyclin C)
- CPNE3 (copine 3)
- EPS8L1 (EPS8 signaling adaptor L1)
- ELMO2 (engulfment and cell motility 2)
- GRID2 (glutamate ionotropic receptor delta type subunit 2)
- AQP1 (aquaporin 1 (Colton blood group))
- ARHGAP35 (Rho GTPase activating protein 35)
- ARMC9 (armadillo repeat containing 9)
- SH3BP5 (SH3 domain binding protein 5)
- STUM (stum, mechanosensory transduction mediator homolog)

Gene set: CPC012 ASC 24H-BRD-K10010115-10.0
